CPC003 VCAP 24H-BRD-K37865504-10.0
Homo sapiens, Enrichr library LINCS L1000 Chem Pert

Set type: genes differentially expressed after treatment with a drug or compound
Resource: https://clue.io/

Up-regulated or higher (100):
- ZRSR2 (zinc finger CCCH-type, RNA binding motif and serine/arginine rich 2)
- BAD (BCL2 associated agonist of cell death)
- ZNF821 (zinc finger protein 821)
- ATP9A (ATPase phospholipid transporting 9A)
- LYRM1 (LYR motif containing 1)
- DHRS2 (dehydrogenase/reductase 2)
- RETREG2 (reticulophagy regulator family member 2)
- GTF2A1 (general transcription factor IIA subunit 1)
- COL5A1 (collagen type V alpha 1 chain)
- GOLGB1 (golgin B1)
- ZSCAN16 (zinc finger and SCAN domain containing 16)
- CA14 (carbonic anhydrase 14)
- AK2 (adenylate kinase 2)
- CIC (capicua transcriptional repressor)
- FRAT2 (FRAT regulator of Wnt signaling pathway 2)
- RPL23AP7 (ribosomal protein L23a pseudogene 7)
- ITGB5 (integrin subunit beta 5)
- PEBP1 (phosphatidylethanolamine binding protein 1)
- BOP1 (BOP1 ribosomal biogenesis factor)
- PRUNE1 (prune exopolyphosphatase 1)
- FUBP1 (far upstream element binding protein 1)
- DGCR11 (DiGeorge syndrome critical region gene 11)
- ARHGAP25 (Rho GTPase activating protein 25)
- SGF29 (SAGA complex associated factor 29)
- CLDN9 (claudin 9)
- NDUFS3 (NADH:ubiquinone oxidoreductase core subunit S3)
- DLD (dihydrolipoamide dehydrogenase)
- CD86 (CD86 molecule)
- ANKRD27 (ankyrin repeat domain 27)
- ATP5MJ (ATP synthase membrane subunit j)
- NOS3 (nitric oxide synthase 3)
- KIF18B (kinesin family member 18B)
- TNFRSF4 (TNF receptor superfamily member 4)
- BHMT (betaine--homocysteine S-methyltransferase)
- PPP2R3C (protein phosphatase 2 regulatory subunit B''gamma)
- LHX1 (LIM homeobox 1)
- PPIG (peptidylprolyl isomerase G)
- ANKRA2 (ankyrin repeat family A member 2)
- BCKDHB (branched chain keto acid dehydrogenase E1 subunit beta)
- ACOT13 (acyl-CoA thioesterase 13)
- NPRL3 (NPR3 like, GATOR1 complex subunit)
- HSPA13 (heat shock protein family A (Hsp70) member 13)
- PSME2 (proteasome activator subunit 2)
- NOX1 (NADPH oxidase 1)
- KCNN2 (potassium calcium-activated channel subfamily N member 2)
- CDH18 (cadherin 18)
- ATP6AP2 (ATPase H+ transporting accessory protein 2)
- CDKL5 (cyclin dependent kinase like 5)
- EIF4G1 (eukaryotic translation initiation factor 4 gamma 1)
- CD40 (CD40 molecule)
- ERBB3 (erb-b2 receptor tyrosine kinase 3)
- DDX23 (DEAD-box helicase 23)
- ARL2BP (ARF like GTPase 2 binding protein)
- APAF1 (apoptotic peptidase activating factor 1)
- ELK1 (ETS transcription factor ELK1)
- GFI1B (growth factor independent 1B transcriptional repressor)
- NTRK2 (neurotrophic receptor tyrosine kinase 2)
- ADD3 (adducin 3)
- STAT5B (signal transducer and activator of transcription 5B)
- KAT7 (lysine acetyltransferase 7)
- ASMT (acetylserotonin O-methyltransferase)
- FRAT1 (FRAT regulator of Wnt signaling pathway 1)
- CLN5 (CLN5 lysosomal BMP synthase)
- TFDP1 (transcription factor Dp-1)
- ARMC8 (armadillo repeat containing 8)
- PSG3 (pregnancy specific beta-1-glycoprotein 3)
- REEP4 (receptor accessory protein 4)
- ADAR (adenosine deaminase RNA specific)
- PPP2R5E (protein phosphatase 2 regulatory subunit B'epsilon)
- EBP (EBP cholestenol delta-isomerase)
- RPN1 (ribophorin I)
- CD84 (CD84 molecule)
- CHIC2 (cysteine rich hydrophobic domain 2)
- NRXN2 (neurexin 2)
- OXCT1 (3-oxoacid CoA-transferase 1)
- GUCA2B (guanylate cyclase activator 2B)
- H2BC5 (H2B clustered histone 5)
- CD47 (CD47 molecule)
- NPEPL1 (aminopeptidase like 1)
- KRT31 (keratin 31)
- HROB (homologous recombination factor with OB-fold)
- KHDRBS3 (KH RNA binding domain containing, signal transduction associated 3)
- ARHGDIB (Rho GDP dissociation inhibitor beta)
- HOMER2 (homer scaffold protein 2)
- EGFR (epidermal growth factor receptor)
- ANKRD2 (ankyrin repeat domain 2)
- FGL2 (fibrinogen like 2)
- PTPRC (protein tyrosine phosphatase receptor type C)
- HGF (hepatocyte growth factor)
- FAM184A (family with sequence similarity 184 member A)
- ZYX (zyxin)
- GPATCH3 (G-patch domain containing 3)
- GSTA1 (glutathione S-transferase alpha 1)
- ZZEF1 (zinc finger ZZ-type and EF-hand domain containing 1)
- ELMO1 (engulfment and cell motility 1)
- ASB1 (ankyrin repeat and SOCS box containing 1)
- ARHGAP28 (Rho GTPase activating protein 28)
- ZSCAN12 (zinc finger and SCAN domain containing 12)
- MVB12B (multivesicular body subunit 12B)
- FERMT2 (FERM domain containing kindlin 2)

Down-regulated or lower (77):
BRCA2, ASAH1, URI1, NR0B2, NR0B1, SYPL1, ENSA, AFF1, CHML, CEP164, TM4SF1, BZW1, SMNDC1, CDC42EP4, REEP5, ZBTB3, BMAL1, CHP2, CD81, ANPEP, CPNE3, CNOT8, CABIN1, ACO2, RPL3,
PMEPA1, PRR5, APOC4, NPR2, PHC1, CPNE6, NAV2, ECEL1, ISG20L2, LDAH, AKR1C1, LASP1, KIAA0485, CCNC, TAF1D, COL4A3, CYP51A1, CLCNKB, PTPRC, NRIP3, ABHD2, ASGR2, PARD3, CLN3, PEX11A,
AGRN, SNHG20, TRPM3, IL16, H2BC8, IDH2, MRPL19, SMC3, ZNF355P, CDK10, IKBKE, ZNF232, IFI44L, ZNF10, RGS10, ST7, EID1, ID4, ABCC5, ASH1L, ERG, DDB2, TGM2, AVEN, FBXO9,
STK38, AQP7
